FZD1 knockdown 96h PC3
Homo sapiens, Enrichr library L1000 Kinase and GPCR Perturbations

Set type: genes differentially expressed after knockdown, knockout, mutation or overexpression of the named gene
Resource: https://clue.io/

Up-regulated or higher (300):
TOM1L2, ERBB3, AMPH, R3HDM1, MAU2, BCAN, RALGDS, KCNA1, PDE6D, NRG2, GUCY2F, ADAMTS9, DUOX2, SPIDR, FGF17, RIOK3, ARID5B, CIC, CROCCP3, ACSBG1, TMPRSS6, SPMAP2, DDX17, FOXN3, GRN,
KIF17, BAZ1B, SETDB1, MAP7D1, G3BP1, PCDH11Y, MYO1C, PNMA2, ATG2B, SIGLEC6, NOCT, NPFF, EGFR, GAL, RRBP1, RSPH6A, GIPC2, AAMP, ZFR2, CBL, NUDT18, TXN, PITPNM1, ASPH, PPP2R5A,
H2AC13, TLL2, LYPLA2P1, H4C4, CSNK1A1, BRSK2, CCDC9, SLC15A2, LOC440792, SAGE1, PVT1, DLGAP2, NUMA1, GPR6, ZER1, MED28, CHIA, RASGRP2, NFKB2, IER3, PLPP2, GLRB, ZFAND5, TET3, B9D2,
AMH, MAX, BRD4, TERF1, GPR39, SLC6A9, CCDC82, SLC9A1, ZNF224, KCTD7, GSPT2, LOC730227, WWP2, BRD3OS, BPY2, TRPM4, AHCYL1, RUBCN, RELB, RGR, HTR1A, TRADD, CCDC186, SIAH1, TIMP2,
MTF1, ESS2, CD244, APBA3, PLA2G2F, ELOVL5, SERPINA1, HNRNPU, NFIL3, CEACAM4, CALM1, ZFYVE21, HIF1AN, SHMT1, ULK1, GCK, PLCE1, PDE6A, GNRH2, EXTL1, CASP1, TEX10, GRM3, NFATC4, NCOA3,
ADAMTS7, CBLB, SIK3, USH2A, ADAM10, MYL7, ACOX3, LINC00588, KLHL9, SAP130, GMEB2, NAALAD2, EDN1, VWA7, SLC8B1, ANGPTL7, HNRNPUL2, TMEM164, COL11A1, RFX1, KANSL3, FLJ22184, IMMT, DNAAF11, TOMM70,
RAB3D, ENTPD3, ZNF562, NFKBIA, GPR173, IL36A, SNAI1, RUNX1, SOX4, FCAR, SAMD4B, CABP5, ARFIP2, HRH3, TMEM143, ZBTB43, DNAJB12, ATP10A, FKBP6, WSCD1, RGSL1, GOLGA2, GMPPA, ITGB5, ADGRB2,
SOX21, TXNL1, ZNF428, NPDC1, SERPINB10, LMF2, BTK, CLTB, BTNL2, MINDY3, TRIOBP, MELK, NECTIN2, TADA3, CRISP1, RAC1, CRB1, PABPC3, RUNX2, GABRQ, TCF12, BMAL2, KDM3A, PLA2G6, CDK13,
IL13RA1, TLR2, ARVCF, DNAJB6, TMEM87A, H2BC10, PKN2, TSPAN13, KRT38, WDR45B, DRD4, PRLH, OR1G1, MAPK7, YTHDC1, CXCR1, RARA, PRR5, CALCOCO1, LSS, MC1R, UBE2A, NPPB, ST6GALNAC2, SLC16A8,
CXXC1, ART3, CRKL, OSBPL7, H2BC9, NOVA2, ARHGEF3, EPN1, AVPR1B, KCNJ9, INSIG2, C22orf31, MBIP, KCNQ2, HERC2P3, ZSCAN18, CLEC16A, BRF1, CCND1, TBX19, ACR, MAP2K7, FBXL18, LDLR, SPTBN5,
TAF12, KMT2D, SNTB2, GABRD, C1RL, KCNA3, GTF3C5, LOC100505870, N4BP1, TSSK2, KAZN, FBXW11, NIPA2, OSBPL2, SH3PXD2A, ADRB1, TRIO, DUSP4, LSM7, ARL14, VPS35, PGRMC1, CAPN5, DDIT4, ZNF143,
BBX, PLCH2, SEPTIN7, ZCCHC14, SPP1, BSDC1, YIPF6, DRD2, UNC5B, R3HDM2, PDE1C, ARNT, ZNF135, PDGFA, KDELR1, WNT16, LCOR, UBAP2L, TNFSF11, ZBTB5, IGHA1, TRIM31, ENTPD4, PAX7, ZNF304

Down-regulated or lower (300):
ABCA4, ABRAXAS2, ACAP2, ADAMTS20, ADARB1, AIRIM, AKIRIN2-AS1, AKT1, ALG13, ANAPC1, ANKHD1, ANKS1B, ANP32CP, AP4S1, APC, APOO, APPBP2, ARMCX2, ARMH3, ASMT, ATP6V0A2, ATXN7, AUNIP, BARX2, BCAS4,
BCL7B, BIRC5, BLMH, BLVRA, BTBD7, BTRC, C1orf35, C5orf15, CACNB1, CACNG1, CARTPT, CASS4, CCDC106, CCDC85B, CCHCR1, CCNB1, CCNB2, CD36, CD40, CDK4, CENPM, CENPS, CHAF1A, CHTOP, CKM,
CLDN6, COG2, COLEC10, COX10, COX16, CPA2, CRYGA, CSTF1, CT62, CTSL, CUTC, CYLC1, CZIB, DCLRE1B, DCTPP1, DDI2, DDX23, DEGS1, DGCR6L, DHFR, DHODH, DHX30, DPH5, DPYSL3, DUSP13B,
DUSP22, DUT, EEF1B2, EIF1AX, ENOPH1, EPM2A, ERCC6L, ERCC8, ETFB, EXOC6B, EXOG, EXOSC2, FAAP100, FAM120C, FBXO22, FERRY3, GALK2, GCAT, GCLM, GFRA2, GINS3, GINS4, GNAT1, GNG11, GPATCH4,
GPR137, GPR27, GRIK2, GSTCD, GTF2E1, GTF2F1, GUCA1B, GYPE, HBBP1, HERC3, HMBS, HMGA1, HPN, HRC, HSPBP1, HTR1F, IFNA10, INF2, INSL4, ITGAE, ITIH2, KCTD9, KRT37, LARS2, LBR,
LIN7A, LOC100129250, LRP8, LSM12, LSM3, MAN1A2, MAP2K6, MCM10, MECR, MGAT4C, MIEF1, MIF, MIS12, MLEC, MLH3, MORC1, MRPS11, MRPS16, MRTO4, MSH6, MST1L, MTERF1, MTMR6, MTMR8, MYBBP1A,
MYF6, MYH13, MYH2, MYNN, MYO19, MYO3A, MYOT, MYOZ3, NAA11, NEFM, NIPSNAP1, NKAPD1, NOL6, NRTN, NSFL1C, NUDT1, OPA1, OR2H2, P2RX6, PAGR1, PAICS, PART1, PAX3, PCCB, PCDHA10,
PCNA, PGAP6, PGP, PHKB, PHLPP2, PIK3R4, PIP4K2B, PLA2G12A, PLOD2, PMS2P3, PODXL2, POLR2L, PPAT, PPIAL4A, PRDM9, PRM1, PRPF31, PRUNE1, PSMC1, PSMC2, PSMD3, PTDSS2, PUM3, QTRT2, RABGGTB,
RAD51AP1, RAD51D, RAD54L, RAD54L2, RCC1L, RFX3, RIOK2, RNH1, RNLS, ROBO4, RPL13A, RPL14, RPL23, RPL27, RPL34, RPLP0, RPS12, RPS18, RPS29, RPS3A, RPS6, RPUSD2, RRAGB, RWDD1, RWDD2A,
SAA3P, SAXO6, SCLY, SDHB, SIRPB1, SIRT5, SLC11A2, SLC25A11, SLC28A2, SLC35F2, SLC38A10, SLC49A3, SLC66A1, SMAD4, SMIM8, SNAPC5, SNHG20, SOCS2, SOX13, SP4, SPACA1, SPR, SRM, SRRD, STMN1,
STRADA, TACO1, TAF1A, TCERG1, TCTN1, TDRD3, TERT, TEX13A, TFAM, THAP10, THAP11, THOP1, TIMELESS, TIMM22, TIMM44, TIMM9, TMED5, TMEM184C, TMEM242, TNIP3, TNNT3, TP53, TRAF3, TRMT1, TRMT61A,
TRPC7, TRPM2, TRPV5, TSFM, TSHR, TSPAN4, TSR3, TSSC4, TTC31, TUBA8, UBA3, UBE3A, VWA8, WARS2, WDHD1, WDR41, WRNIP1, XRCC3, XYLB, ZBTB14, ZC2HC1C, ZNF282, ZNF318, ZNF613, ZWINT
